NBPF1
Homo sapiens, CM4AI KOLF21J CRISPRi Gene Perturbation Atlas, Harmonizome

Up-regulated genes (262):
AADACL3 ABCC11 ACAP3 ACE2 ACTN2 ADAM29 AHNAK2 ALDH3A1 ANG AP2A1 APOA1 AQP5 ATP13A4 ATP5MJ BCL3 BLCAP BTC BTK BTNL9 C12orf43 C1orf162 C2orf78 C6orf58 C9orf50 CA7
CAGE1 CAPN11 CAPS CCDC124 CCDC154 CCER2 CCL27 CCNP CCR3 CD53 CD68 CD70 CDC42 CDK20 CDK5R2 CENPX CERS3 CFAP126 CHAD CHRFAM7A CHRNA10 CLCF1 CLCNKB CLDN14 CNTNAP4
COX8C CPEB4 CPLANE2 CRACR2B CTSH CWH43 CXorf65 CYP3A4 DCAF6 DNAAF5 DRD1 ELAPOR1 ENTHD1 EPHA5 ESRRB EVPL EVPLL F11 FAM181B FBXL4 FGF13 FIMP1 FMO1 FOXD4L5 FPR1
FUT3 GALNTL5 GAP43 GID8 GLT6D1 GOLGA6D GP1BB GPBAR1 GPC1 GPHRA GPR149 GPR17 GRB7 HAND2 HAS1 HBG2 HCN2 HIGD1C HOMER3 HSH2D IL40 IRAG2 ISLR ISY1 ITIH4
ITIH6 KCNJ1 KICS2 KLHL6 KLK4 KMO LDLRAD2 LGALS14 LGALS4 LINC02798 LKAAEAR1 LOC112694756 LRRC26 LTB LY96 LYSMD3 LYVE1 MAGIX MAP1LC3B2 MARVELD1 MEP1A MESP1 MPG MRPL23 MUSTN1
MXD3 MYCT1 MYO15A NCAM1 NCEH1 NIPAL4 NIPSNAP3A NKX6-3 NLRP1 NLRP3 NOMO1 NOXA1 NPIPB15 NPR3 NR4A2 NTN5 NUTM1 NUTM2B NXPH3 OR51M1 P2RX7 PADI2 PANO1 PARVG PCDH8
PCDHA7 PDCD1 PDYN PGAM2 PGR PHOX2A PIK3C2G PIRT PKP1 PLBD2 PLCG2 PLCXD3 PLEKHA4 POTEJ POU5F2 PPDPFL PPP1R27 PPP1R36 PPP1R3C PRB3 PRR15L PSD4 PSG9 PSMA8 PTGS1
RAD51AP2 RALA RAX RBM4 REP15 RHOT1 RIBC1 RIPOR1 RNF112 RNF183 RNF212B RPL10 RPL24 RPS26 RRP36 RTL9 S100A3 S100G S100Z SAPCD1 SBK3 SBSN SCN10A SERPINB2 SFN
SFXN3 SKIC8 SLC22A9 SLC25A16 SLC25A22 SLC35G5 SLC6A1 SLC7A9 SLC9A2 SLCO1C1 SMIM45 SMTNL2 SNX5 SOX21 SOX30 SOX8 SP6 SPDEF SPHKAP SPMIP8 SST SULT2B1 TAS2R13 TBC1D10A TBX22
TEX19 TEX35 TEX46 TGIF1 TMEM121 TMEM190 TMEM225B TMEM229A TMEM231 TMEM255A TMEM64 TMEM69 TMT1B TNNC1 TNNI3K TPBG TPBGL TPST1 TPTE TRIM7 TRIM77 TSGA10IP TSLIG2 TTLL10 TTLL9
TUBB UBE2U UQCRHL USP7 VN1R1 VSIR VSTM2A VTI1A YIPF7 YOD1 ZBTB44 ZNF394
